Gene set: Encorafenib_NCI-H23
Species: Homo sapiens
Database: Harmonizome dataset Tahoe Therapeutics Tahoe 100M Perturbation Atlas
Description: Encorafenib perturbation in NCI-H23 cell line (Tahoe Therapeutics)
Set type: drug perturbation
Association: gene-drug perturbation associations by differential expression of gene following drug perturbation
Measurement: gene expression by RNA-seq

Increased expression (100):
- PDE4D (phosphodiesterase 4D)
- EEF2 (eukaryotic translation elongation factor 2)
- ITPR2 (inositol 1,4,5-trisphosphate receptor type 2)
- IFI6 (interferon alpha inducible protein 6)
- PDE10A (phosphodiesterase 10A)
- SCD (stearoyl-CoA desaturase)
- EIF2AK2 (eukaryotic translation initiation factor 2 alpha kinase 2)
- WWOX (WW domain containing oxidoreductase)
- SEMA3C (semaphorin 3C)
- ATP1B3 (ATPase Na+/K+ transporting subunit beta 3)
- RNF213 (ring finger protein 213)
- AEBP2 (AE binding protein 2)
- RPS3 (ribosomal protein S3)
- PARP14 (poly(ADP-ribose) polymerase family member 14)
- SNAP25 (synaptosome associated protein 25)
- BMP5 (bone morphogenetic protein 5)
- ZSWIM6 (zinc finger SWIM-type containing 6)
- DENND5B (DENN domain containing 5B)
- PRH1 (proline rich protein HaeIII subfamily 1)
- FNDC3B (fibronectin type III domain containing 3B)
- NR4A3 (nuclear receptor subfamily 4 group A member 3)
- INTS6 (integrator complex subunit 6)
- HLA-B (major histocompatibility complex, class I, B)
- RPL37A (ribosomal protein L37a)
- ANKS1B (ankyrin repeat and sterile alpha motif domain containing 1B)
- MACROD2 (mono-ADP ribosylhydrolase 2)
- ROBO1 (roundabout guidance receptor 1)
- LRP1B (LDL receptor related protein 1B)
- RPS12 (ribosomal protein S12)
- STAT3 (signal transducer and activator of transcription 3)
- EGR1 (early growth response 1)
- ADARB2 (adenosine deaminase RNA specific B2 (inactive))
- NCOA7 (nuclear receptor coactivator 7)
- LOC102724023 (glutamine amidotransferase class 1 domain containing 3B)
- ATF6 (activating transcription factor 6)
- BBS9 (Bardet-Biedl syndrome 9)
- LPP (LIM domain containing preferred translocation partner in lipoma)
- EIF4G3 (eukaryotic translation initiation factor 4 gamma 3)
- SLC7A11 (solute carrier family 7 member 11)
- VIM (vimentin)
- HIVEP2 (HIVEP zinc finger 2)
- REL (REL proto-oncogene, NF-kB subunit)
- BPTF (bromodomain PHD finger transcription factor)
- MBNL2 (muscleblind like splicing regulator 2)
- PCLO (piccolo presynaptic cytomatrix protein)
- RPL37 (ribosomal protein L37)
- SIK3 (SIK family kinase 3)
- RPS8 (ribosomal protein S8)
- PRELID2 (PRELI domain containing 2)
- SFTPA2 (surfactant protein A2)
- PDE4B (phosphodiesterase 4B)
- HUWE1 (HECT, UBA and WWE domain containing E3 ubiquitin protein ligase 1)
- ERO1A (endoplasmic reticulum oxidoreductase 1 alpha)
- ATXN1 (ataxin 1)
- ADAR (adenosine deaminase RNA specific)
- ERC1 (ELKS/RAB6-interacting/CAST family member 1)
- HOMER1 (homer scaffold protein 1)
- UBAP2L (ubiquitin associated protein 2 like)
- VCL (vinculin)
- ANK2 (ankyrin 2)
- RPS17 (ribosomal protein S17)
- DDIT3 (DNA damage inducible transcript 3)
- RABGAP1L (RAB GTPase activating protein 1 like)
- MAGI2 (membrane associated guanylate kinase, WW and PDZ domain containing 2)
- PCDH7 (protocadherin 7)
- RPS27 (ribosomal protein S27)
- PMEPA1 (prostate transmembrane protein, androgen induced 1)
- TAPBP (TAP binding protein)
- IGF2 (insulin like growth factor 2)
- TFAP2A (transcription factor AP-2 alpha)
- NR4A2 (nuclear receptor subfamily 4 group A member 2)
- FTL (ferritin light chain)
- IARS1 (isoleucyl-tRNA synthetase 1)
- NLGN1 (neuroligin 1)
- CITED2 (Cbp/p300 interacting transactivator with ED-rich tail 2)
- OAS3 (2'-5'-oligoadenylate synthetase 3)
- RPS2 (ribosomal protein S2)
- NFE2L1 (NFE2 like bZIP transcription factor 1)
- MRTFA (myocardin related transcription factor A)
- ARIH1 (ariadne RBR E3 ubiquitin protein ligase 1)
- FARS2 (phenylalanyl-tRNA synthetase 2, mitochondrial)
- ADA (adenosine deaminase)
- DST (dystonin)
- ZBTB10 (zinc finger and BTB domain containing 10)
- RIMS2 (regulating synaptic membrane exocytosis 2)
- DTX3L (deltex E3 ubiquitin ligase 3L)
- NRDC (nardilysin convertase)
- RSU1 (Ras suppressor protein 1)
- TENM3 (teneurin transmembrane protein 3)
- CALR (calreticulin)
- PCBP1 (poly(rC) binding protein 1)
- XPOT (exportin for tRNA)
- MSRB3 (methionine sulfoxide reductase B3)
- DSPP (dentin sialophosphoprotein)
- GBE1 (1,4-alpha-glucan branching enzyme 1)
- CREBBP (CREB binding lysine acetyltransferase)
- CNOT1 (CCR4-NOT transcription complex subunit 1)
- MTHFD1L (methylenetetrahydrofolate dehydrogenase (NADP+ dependent) 1 like)
- B2M (beta-2-microglobulin)
- RPL31 (ribosomal protein L31)

Decreased expression (100):
- AKAP12 (A-kinase anchoring protein 12)
- TFPI2 (tissue factor pathway inhibitor 2)
- TRIO (trio Rho guanine nucleotide exchange factor)
- RTN4 (reticulon 4)
- YBX3 (Y-box binding protein 3)
- ERRFI1 (ERBB receptor feedback inhibitor 1)
- KPNA4 (karyopherin subunit alpha 4)
- PHIP (PHIP subunit of CUL4-Ring ligase complex)
- HNRNPA2B1 (heterogeneous nuclear ribonucleoprotein A2/B1)
- HSPA5 (heat shock protein family A (Hsp70) member 5)
- SMURF2 (SMAD specific E3 ubiquitin protein ligase 2)
- SRGAP1 (SLIT-ROBO Rho GTPase activating protein 1)
- SLC4A7 (solute carrier family 4 member 7)
- MARCHF4 (membrane associated ring-CH-type finger 4)
- TM4SF1 (transmembrane 4 L six family member 1)
- CAPZA1 (capping actin protein of muscle Z-line subunit alpha 1)
- OGA (O-GlcNAcase)
- MYL12B (myosin light chain 12B)
- TXNRD1 (thioredoxin reductase 1)
- IGF2BP3 (insulin like growth factor 2 mRNA binding protein 3)
- PTMA (prothymosin alpha)
- XPO1 (exportin 1)
- CALM2 (calmodulin 2)
- CTTNBP2NL (CTTNBP2 N-terminal like)
- GRAMD1B (GRAM domain containing 1B)
- KDM3A (lysine demethylase 3A)
- RBM25 (RNA binding motif protein 25)
- NCAPD2 (non-SMC condensin I complex subunit D2)
- THSD4 (thrombospondin type 1 domain containing 4)
- RUSC2 (RUN and SH3 domain containing 2)
- RICTOR (RPTOR independent companion of MTOR complex 2)
- ITGB1 (integrin subunit beta 1)
- FMNL2 (formin like 2)
- SBF2 (SET binding factor 2)
- DDX5 (DEAD-box helicase 5)
- PTK2 (protein tyrosine kinase 2)
- RPS21 (ribosomal protein S21)
- MIS18BP1 (MIS18 binding protein 1)
- RB1CC1 (RB1 inducible coiled-coil 1)
- BBX (BBX high mobility group box domain containing)
- CDK17 (cyclin dependent kinase 17)
- TMSB10 (thymosin beta 10)
- PTPN12 (protein tyrosine phosphatase non-receptor type 12)
- SRPK1 (SRSF protein kinase 1)
- RBM39 (RNA binding motif protein 39)
- KDM2A (lysine demethylase 2A)
- HSP90AB1 (heat shock protein 90 alpha family class B member 1)
- NIPBL (NIPBL cohesin loading factor)
- ARID2 (AT-rich interaction domain 2)
- PCNX1 (pecanex 1)
- AHNAK (AHNAK nucleoprotein)
- TPI1 (triosephosphate isomerase 1)
- MMP12 (matrix metallopeptidase 12)
- ZNF292 (zinc finger protein 292)
- RASA2 (RAS p21 protein activator 2)
- TMEM165 (transmembrane protein 165)
- SRPK2 (SRSF protein kinase 2)
- ZFR (zinc finger RNA binding protein)
- HSP90B1 (heat shock protein 90 beta family member 1)
- ANO6 (anoctamin 6)
- SIPA1L1 (signal induced proliferation associated 1 like 1)
- CCND2 (cyclin D2)
- SPRED2 (sprouty related EVH1 domain containing 2)
- NCOR1 (nuclear receptor corepressor 1)
- SMCHD1 (structural maintenance of chromosomes flexible hinge domain containing 1)
- PPME1 (protein phosphatase methylesterase 1)
- KLF7 (KLF transcription factor 7)
- CTTN (cortactin)
- NABP1 (nucleic acid binding protein 1)
- GAPDH (glyceraldehyde-3-phosphate dehydrogenase)
- SMC4 (structural maintenance of chromosomes 4)
- HNRNPU (heterogeneous nuclear ribonucleoprotein U)
- MNAT1 (MNAT1 component of CDK activating kinase)
- PFKP (phosphofructokinase, platelet)
- TRPC4AP (transient receptor potential cation channel subfamily C member 4 associated protein)
- ARPC2 (actin related protein 2/3 complex subunit 2)
- EIF4A1 (eukaryotic translation initiation factor 4A1)
- KCNQ5 (potassium voltage-gated channel subfamily Q member 5)
- SYNCRIP (synaptotagmin binding cytoplasmic RNA interacting protein)
- GOLGA4 (golgin A4)
- GATAD2B (GATA zinc finger domain containing 2B)
- TFDP2 (transcription factor Dp-2)
- KRT18 (keratin 18)
- SEPTIN10 (septin 10)
- BRWD3 (bromodomain and WD repeat domain containing 3)
- SINHCAF (SIN3-HDAC complex associated factor)
- CRIM1 (cysteine rich transmembrane BMP regulator 1)
- RRM2 (ribonucleotide reductase regulatory subunit M2)
- KDM7A (lysine demethylase 7A)
- ETS1 (ETS proto-oncogene 1, transcription factor)
- ZFAND3 (zinc finger AN1-type containing 3)
- ANKRD12 (ankyrin repeat domain 12)
- EIF3A (eukaryotic translation initiation factor 3 subunit A)
- CDYL (chromodomain Y like)
- UBR5 (ubiquitin protein ligase E3 component n-recognin 5)
- ATP5F1B (ATP synthase F1 subunit beta)
- ITGA2 (integrin subunit alpha 2)
- ANXA5 (annexin A5)
- CAMTA1 (calmodulin binding transcription activator 1)
- MACF1 (microtubule actin crosslinking factor 1)
